Organism: Homo sapiens
Source: Enrichr library LINCS L1000 Chem Pert
Set type: genes differentially expressed after treatment with a drug or compound
Resource: https://clue.io/

Up-regulated or higher (93):
- IGHM (immunoglobulin heavy constant mu)
- DICER1 (dicer 1, ribonuclease III)
- AGGF1 (angiogenic factor with G-patch and FHA domains 1)
- NR3C1 (nuclear receptor subfamily 3 group C member 1)
- AKAP8L (A-kinase anchoring protein 8 like)
- GAPDH (glyceraldehyde-3-phosphate dehydrogenase)
- DNMT1 (DNA methyltransferase 1)
- HHEX (hematopoietically expressed homeobox)
- HTR2C (5-hydroxytryptamine receptor 2C)
- BTF3P11 (basic transcription factor 3 pseudogene 11)
- CARD9 (caspase recruitment domain family member 9)
- TAF4 (TATA-box binding protein associated factor 4)
- ISOC1 (isochorismatase domain containing 1)
- TJAP1 (tight junction associated protein 1)
- DAP (death associated protein)
- ARID4A (AT-rich interaction domain 4A)
- ADH5 (alcohol dehydrogenase 5 (class III), chi polypeptide)
- GLYR1 (glyoxylate reductase 1 homolog)
- PATJ (PATJ crumbs cell polarity complex component)
- SFRP1 (secreted frizzled related protein 1)
- CFH (complement factor H)
- MELK (maternal embryonic leucine zipper kinase)
- NTRK2 (neurotrophic receptor tyrosine kinase 2)
- CCL25 (C-C motif chemokine ligand 25)
- CA6 (carbonic anhydrase 6)
- ZNF10 (zinc finger protein 10)
- DNTTIP2 (deoxynucleotidyltransferase terminal interacting protein 2)
- HUNK (hormonally up-regulated Neu-associated kinase)
- ANK2 (ankyrin 2)
- CCDC144A (coiled-coil domain containing 144A)
- DERA (deoxyribose-phosphate aldolase)
- FBXO9 (F-box protein 9)
- NREP (neuronal regeneration related protein)
- NR0B2 (nuclear receptor subfamily 0 group B member 2)
- SLC35A1 (solute carrier family 35 member A1)
- NPM1 (nucleophosmin 1)
- DGCR5 (DiGeorge syndrome critical region gene 5)
- AURKA (aurora kinase A)
- CLEC16A (C-type lectin domain containing 16A)
- CCR3 (C-C motif chemokine receptor 3)
- STX1A (syntaxin 1A)
- CORO1A (coronin 1A)
- CBLL1 (Cbl proto-oncogene like 1)
- SLC27A3 (solute carrier family 27 member 3)
- XK (X-linked Kx blood group antigen, Kell and VPS13A binding protein)
- FBN2 (fibrillin 2)
- ENPP1 (ectonucleotide pyrophosphatase/phosphodiesterase 1)
- ACKR4 (atypical chemokine receptor 4)
- HSPH1 (heat shock protein family H (Hsp110) member 1)
- IL17RC (interleukin 17 receptor C)
- PTK2B (protein tyrosine kinase 2 beta)
- DHRS2 (dehydrogenase/reductase 2)
- BSPRY (B-box and SPRY domain containing)
- UBE2C (ubiquitin conjugating enzyme E2 C)
- MARS1 (methionyl-tRNA synthetase 1)
- CACNB2 (calcium voltage-gated channel auxiliary subunit beta 2)
- PCDH7 (protocadherin 7)
- IRS1 (insulin receptor substrate 1)
- ATP6V0A2 (ATPase H+ transporting V0 subunit a2)
- HUS1 (HUS1 checkpoint clamp component)
- EML3 (EMAP like 3)
- ANKRD36BP2 (ankyrin repeat domain 36B pseudogene 2)
- CDC14B (cell division cycle 14B)
- FN1 (fibronectin 1)
- APOE (apolipoprotein E)
- TEX10 (testis expressed 10)
- EIF4B (eukaryotic translation initiation factor 4B)
- CCKBR (cholecystokinin B receptor)
- CEP104 (centrosomal protein 104)
- FABP5 (fatty acid binding protein 5)
- CASKIN2 (CASK interacting protein 2)
- HTR3A (5-hydroxytryptamine receptor 3A)
- CYP51A1 (cytochrome P450 family 51 subfamily A member 1)
- ACO2 (aconitase 2)
- C6orf62 (chromosome 6 open reading frame 62)
- C5 (complement C5)
- TMEM97 (transmembrane protein 97)
- MNAT1 (MNAT1 component of CDK activating kinase)
- JMJD7 (jumonji domain containing 7)
- ANKRD10 (ankyrin repeat domain 10)
- ACAA2 (acetyl-CoA acyltransferase 2)
- ECD (ecdysoneless cell cycle regulator)
- AAK1 (AP2 associated kinase 1)
- HSP90B1 (heat shock protein 90 beta family member 1)
- FAH (fumarylacetoacetate hydrolase)
- GRIK1 (glutamate ionotropic receptor kainate type subunit 1)
- ENTREP3 (endosomal transmembrane epsin interactor 3)
- SMC1A (structural maintenance of chromosomes 1A)
- CTF1 (cardiotrophin 1)
- PHGDH (phosphoglycerate dehydrogenase)
- CLEC4A (C-type lectin domain family 4 member A)
- ZNF586 (zinc finger protein 586)
- CMAS (cytidine monophosphate N-acetylneuraminic acid synthetase)

Down-regulated or lower (44):
- ABCE1 (ATP binding cassette subfamily E member 1)
- ACSBG1 (acyl-CoA synthetase bubblegum family member 1)
- AKR1B1 (aldo-keto reductase family 1 member B)
- ANXA2P3 (annexin A2 pseudogene 3)
- APOA1 (apolipoprotein A1)
- ARID5B (AT-rich interaction domain 5B)
- ASF1B (anti-silencing function 1B histone chaperone)
- ATF7IP (activating transcription factor 7 interacting protein)
- ATG3 (autophagy related 3)
- BICD1 (BICD cargo adaptor 1)
- CACNB1 (calcium voltage-gated channel auxiliary subunit beta 1)
- CCDC33 (coiled-coil domain containing 33)
- CCDC40 (coiled-coil domain 40 molecular ruler complex subunit)
- CCNH (cyclin H)
- CD3E (CD3 epsilon subunit of T-cell receptor complex)
- CD46 (CD46 molecule)
- CDH4 (cadherin 4)
- CDK5RAP3 (CDK5 regulatory subunit associated protein 3)
- CEP85 (centrosomal protein 85)
- CETN2 (centrin 2)
- CHD7 (chromodomain helicase DNA binding protein 7)
- CNOT4 (CCR4-NOT transcription complex subunit 4)
- COPS7B (COP9 signalosome subunit 7B)
- DLK2 (delta like non-canonical Notch ligand 2)
- DNPH1 (2'-deoxynucleoside 5'-phosphate N-hydrolase 1)
- DYRK1B (dual specificity tyrosine phosphorylation regulated kinase 1B)
- EGOT (eosinophil granule ontogeny transcript)
- EPS8L2 (EPS8 signaling adaptor L2)
- FXYD6 (FXYD domain containing ion transport regulator 6)
- GATA3 (GATA binding protein 3)
- GGA1 (golgi associated, gamma adaptin ear containing, ARF binding protein 1)
- KCTD5 (potassium channel tetramerization domain containing 5)
- LDB3 (LIM domain binding 3)
- LYRM1 (LYR motif containing 1)
- MST1R (macrophage stimulating 1 receptor)
- NALF2 (NALCN channel auxiliary factor 2)
- OPLAH (5-oxoprolinase, ATP-hydrolysing)
- OR10J1 (olfactory receptor family 10 subfamily J member 1)
- PC (pyruvate carboxylase)
- PLEKHS1 (pleckstrin homology domain containing S1)
- PSMD9 (proteasome 26S subunit, non-ATPase 9)
- REX1BD (required for excision 1-B domain containing)
- SH3BP5 (SH3 domain binding protein 5)
- TPI1 (triosephosphate isomerase 1)

Set: CPC012 HA1E 6H-BRD-A63583287-10.0
